CPC006 COV644 6H-piplartine-10.0
Homo sapiens, Enrichr library LINCS L1000 Chem Pert

Set type: genes differentially expressed after treatment with a drug or compound
Resource: https://clue.io/

Up-regulated or higher (87):
- ABR (ABR activator of RhoGEF and GTPase)
- ADRA2A (adrenoceptor alpha 2A)
- APBA1 (amyloid beta precursor protein binding family A member 1)
- APOE (apolipoprotein E)
- ARIH1 (ariadne RBR E3 ubiquitin protein ligase 1)
- AURKA (aurora kinase A)
- BCLAF1 (BCL2 associated transcription factor 1)
- BMAL1 (basic helix-loop-helix ARNT like 1)
- BMP10 (bone morphogenetic protein 10)
- C1orf35 (chromosome 1 open reading frame 35)
- C6orf62 (chromosome 6 open reading frame 62)
- CCL5 (C-C motif chemokine ligand 5)
- CDK10 (cyclin dependent kinase 10)
- CEP57 (centrosomal protein 57)
- CLDN15 (claudin 15)
- CPN2 (carboxypeptidase N subunit 2)
- CYP51A1 (cytochrome P450 family 51 subfamily A member 1)
- DICER1 (dicer 1, ribonuclease III)
- DMWD (DM1 locus, WD repeat containing)
- DPF2 (double PHD fingers 2)
- DTNA (dystrobrevin alpha)
- DVL1 (dishevelled segment polarity protein 1)
- ECEL1 (endothelin converting enzyme like 1)
- EHMT1 (euchromatic histone lysine methyltransferase 1)
- EID1 (EP300 interacting inhibitor of differentiation 1)
- FKBP1A (FKBP prolyl isomerase 1A)
- GYG2 (glycogenin 2)
- H2BC8 (H2B clustered histone 8)
- HAVCR1 (hepatitis A virus cellular receptor 1)
- HSP90B1 (heat shock protein 90 beta family member 1)
- HUNK (hormonally up-regulated Neu-associated kinase)
- HUS1 (HUS1 checkpoint clamp component)
- HYMAI (hydatidiform mole associated and imprinted)
- ICA1 (islet cell autoantigen 1)
- IFRD1 (interferon related developmental regulator 1)
- IFT22 (intraflagellar transport 22)
- IGF2R (insulin like growth factor 2 receptor)
- IGFALS (insulin like growth factor binding protein acid labile subunit)
- IL27RA (interleukin 27 receptor subunit alpha)
- INSL4 (insulin like 4)
- INSL6 (insulin like 6)
- ITCH (itchy E3 ubiquitin protein ligase)
- JAK3 (Janus kinase 3)
- KCNK15 (potassium two pore domain channel subfamily K member 15)
- KRIT1 (KRIT1 ankyrin repeat containing)
- LEF1 (lymphoid enhancer binding factor 1)
- MCTP1 (multiple C2 and transmembrane domain containing 1)
- MEAK7 (MTOR associated protein MEAK7)
- MELK (maternal embryonic leucine zipper kinase)
- NFIB (nuclear factor I B)
- NPM1 (nucleophosmin 1)
- NR0B1 (nuclear receptor subfamily 0 group B member 1)
- NR0B2 (nuclear receptor subfamily 0 group B member 2)
- OR7C1 (olfactory receptor family 7 subfamily C member 1)
- PBX1 (PBX homeobox 1)
- PHC1 (polyhomeotic homolog 1)
- PHGDH (phosphoglycerate dehydrogenase)
- PLS3 (plastin 3)
- PLSCR2 (phospholipid scramblase 2)
- PLXDC1 (plexin domain containing 1)
- PLXNA1 (plexin A1)
- PLXNB1 (plexin B1)
- PMEPA1 (prostate transmembrane protein, androgen induced 1)
- PPP1R14B (protein phosphatase 1 regulatory inhibitor subunit 14B)
- PPP1R3A (protein phosphatase 1 regulatory subunit 3A)
- PRX (periaxin)
- PTPRJ (protein tyrosine phosphatase receptor type J)
- RAB11FIP2 (RAB11 family interacting protein 2)
- RFPL2 (ret finger protein like 2)
- RGS9 (regulator of G protein signaling 9)
- RNASEH2A (ribonuclease H2 subunit A)
- SLC14A2 (solute carrier family 14 member 2)
- SLC29A1 (solute carrier family 29 member 1 (Augustine blood group))
- SLC30A10 (solute carrier family 30 member 10)
- SLC38A6 (solute carrier family 38 member 6)
- SNAPC3 (small nuclear RNA activating complex polypeptide 3)
- SPPL2B (signal peptide peptidase like 2B)
- SRC (SRC proto-oncogene, non-receptor tyrosine kinase)
- TADA3 (transcriptional adaptor 3)
- TGM2 (transglutaminase 2)
- THRA (thyroid hormone receptor alpha)
- TM9SF1 (transmembrane 9 superfamily member 1)
- TNK2 (tyrosine kinase non receptor 2)
- ULK2 (unc-51 like autophagy activating kinase 2)
- WNT7A (Wnt family member 7A)
- WSB2 (WD repeat and SOCS box containing 2)
- ZNF586 (zinc finger protein 586)

Down-regulated or lower (50):
- AICDA (activation induced cytidine deaminase)
- AKR1C1 (aldo-keto reductase family 1 member C1)
- AP3S2 (adaptor related protein complex 3 subunit sigma 2)
- ARHGAP33 (Rho GTPase activating protein 33)
- ARID5B (AT-rich interaction domain 5B)
- ATP2B1 (ATPase plasma membrane Ca2+ transporting 1)
- BCAT1 (branched chain amino acid transaminase 1)
- BCL7A (BAF chromatin remodeling complex subunit BCL7A)
- BHLHE40 (basic helix-loop-helix family member e40)
- BHMT2 (betaine--homocysteine S-methyltransferase 2)
- CA12 (carbonic anhydrase 12)
- CALM1 (calmodulin 1)
- CAPN9 (calpain 9)
- CD3G (CD3 gamma subunit of T-cell receptor complex)
- CD4 (CD4 molecule)
- CD7 (CD7 molecule)
- CDK5RAP3 (CDK5 regulatory subunit associated protein 3)
- CHCHD7 (coiled-coil-helix-coiled-coil-helix domain containing 7)
- CHIC2 (cysteine rich hydrophobic domain 2)
- COL18A1 (collagen type XVIII alpha 1 chain)
- CTLA4 (cytotoxic T-lymphocyte associated protein 4)
- DAXX (death domain associated protein)
- DIAPH1 (diaphanous related formin 1)
- DNAJC22 (DnaJ heat shock protein family (Hsp40) member C22)
- DRD1 (dopamine receptor D1)
- EEF1D (eukaryotic translation elongation factor 1 delta)
- EIF1B (eukaryotic translation initiation factor 1B)
- FBLN2 (fibulin 2)
- FGFR2 (fibroblast growth factor receptor 2)
- FOS (Fos proto-oncogene, AP-1 transcription factor subunit)
- FOXJ3 (forkhead box J3)
- FXR1 (FMR1 autosomal homolog 1)
- GABRA4 (gamma-aminobutyric acid type A receptor subunit alpha4)
- GGCX (gamma-glutamyl carboxylase)
- GMDS (GDP-mannose 4,6-dehydratase)
- HBB (hemoglobin subunit beta)
- HMBS (hydroxymethylbilane synthase)
- IDH2 (isocitrate dehydrogenase (NADP(+)) 2)
- LIPA (lipase A, lysosomal acid type)
- LOC100287483
- MYCBP (MYC binding protein)
- NCK2 (NCK adaptor protein 2)
- NOP14-AS1 (NOP14 antisense RNA 1)
- NUS1P3 (NUS1 pseudogene 3)
- QTMAN (queuosine-tRNA mannosyltransferase)
- RAP1GAP (RAP1 GTPase activating protein)
- RECK (reversion inducing cysteine rich protein with kazal motifs)
- RNH1 (ribonuclease/angiogenin inhibitor 1)
- ZNF821 (zinc finger protein 821)
- ZNF862 (zinc finger protein 862)
